Set: Up-regulated Genes In Pons Of ATXN3-KI HET Mice GSE117605
Species: Mus musculus
Database: Enrichr library HDSigDB Mouse 2021
Study: GSE117605
Set type: gene signatures collected for Huntington's disease research
Resource: https://www.hdinhd.org/

Genes (177):
Zfyve1, Col8a1, Vgf, Rbp1, Ring1, Cdkn1b, Ttc21a, Ppp1r3e, Maob, Tdrd9, Themis, Cetn2, Lix1l, Id1, Etv5, Spry2, Ncf4, Caskin2, Sox21, Tjp3, Ppie, Selenov, Ptger1, Nudt3, Itga10,
Dynll2, Rgs14, Rpa1, Fbxo25, Rpl10-ps3, Ace, Chordc1, Tns3, Trappc3, Adipor2, Ppp1r1b, Slamf7, Paip1, Bst2, Zscan10, Wnt10b, Arl10, Fkbp9, Socs7, Cpox, Barhl1, Spef1, Zbtb8b, Uxs1, Col18a1,
Spryd3, Khnyn, Rnf43, Hspa1l, Serpinb11, Xpnpep2, E2f2, Emx1, Shq1, Fgf23, Dpf1, Pam, Gpd1, Prkar1a, Cyth4, Ly9, Pla2g5, Dld, Cyb5d1, Hmgcl, Sebox, Krt7, Lctl, Smoc1, Pip4k2c,
Bnip5, Tmprss11d, Gtpbp2, U2af2, Ptgfrn, Elp3, Foxo4, Rhpn2, Esrra, Ostc, Moap1, C1ql4, Cfap77, Nudt21, Ggh, Ppp1r3b, Tal2, Nsg2, Ykt6, Lin28a, Slc17a7, Fbxl19, Zgpat, Tmem74, Slc45a3,
Enpp2, Crb2, Dok1, Srsf5, Pld6, Eola1, Hmgb1, Bcl2l14, Trpm1, Icam5, Ccn3, Gnai1, Snrpe, Gpr162, Lsm5, Gnb5, Galnt10, Trim72, Ptn, Dr1, Sstr1, Pwp2, Steap3, Vat1, Trpv4,
Septin2, Fam120c, Rcc2, Syp, Sft2d2, Qtrt2, Eif4a2, Calm1, Ltf, Chdh, Frat1, Hspd1, Klc3, Pik3ap1, Tmprss4, Cfb, Ngb, Acadm, Kcns2, Fgfr4, Polr2d, Itpa, Itpripl1, Mfsd11, Acss3,
Col8a2, Anxa11, Ptk2b, Zwint, Prob1, Scn2b, Cd300lb, Pcdhga6, Nuak1, Lrrc43, Enc1, Angpt1, Tceal1, Dapk3, Spint2, Ccr10, Slc27a6, Adora2a, Rpl30, Slc13a5, Naga, Srpx, Ebna1bp2, Lrch4, Man1b1,
Zmat2, Btbd1
